Organism: Homo sapiens
Source: Enrichr library LINCS L1000 Chem Pert
Set type: genes differentially expressed after treatment with a drug or compound
Resource: https://clue.io/

Up-regulated or higher (20):
- CASP6 (caspase 6)
- BABAM2 (BRISC and BRCA1 A complex member 2)
- ITGB8 (integrin subunit beta 8)
- DECR2 (2,4-dienoyl-CoA reductase 2)
- ACO2 (aconitase 2)
- CHRNG (cholinergic receptor nicotinic gamma subunit)
- CRK (CRK proto-oncogene, adaptor protein)
- ALDOA (aldolase, fructose-bisphosphate A)
- ELP4 (elongator acetyltransferase complex subunit 4)
- CLEC1B (C-type lectin domain family 1 member B)
- BHMT2 (betaine--homocysteine S-methyltransferase 2)
- CD7 (CD7 molecule)
- ALDH9A1 (aldehyde dehydrogenase 9 family member A1)
- CXCR5 (C-X-C motif chemokine receptor 5)
- BAX (BCL2 associated X, apoptosis regulator)
- FZD9 (frizzled class receptor 9)
- ADARB1 (adenosine deaminase RNA specific B1)
- CROCCP3 (CROCC pseudogene 3)
- CD3E (CD3 epsilon subunit of T-cell receptor complex)
- PRDM16 (PR/SET domain 16)

Down-regulated or lower (38):
AASS ABCA4 ABCG1 ADH5 ADRB2 AMPD2 APC APC2 AQP1 ATP6V0A2 BCR CAPRIN1 CDC40 CEP76 CFLAR CLDN7 CSRP2 DCK EHMT1 ERAL1 FLJ42627 FSCN3 GADD45B GHR GRN
HNRNPL KIR2DS5 KLF3-AS1 LAMB4 NKAPD1 P4HA2 PPP1R14B PRY PTK2B SLC2A6 TMEM109 TRAPPC3 VAT1

Gene list: CPC006 HA1E 24H-pp-30-11.1
